# CPC020 VCAP 6H-norethindrone-10.0

Organism: Homo sapiens
Source: Enrichr library LINCS L1000 Chem Pert
Set type: genes differentially expressed after treatment with a drug or compound
Resource: https://clue.io/

Up-regulated or higher (60):
FBN2, DNAI2, ZSCAN5A, ATP2C1, BTG3, PRB1, HEXA, INVS, ARFIP1, LSM14A, ATXN7L1, ZSCAN18, DNAJC4, DYNLL1, TRAPPC6A, CACNG5, PAK6, PPARG, ICAM1, FRMD8, MKNK1, ZSCAN2, ARFGAP2, HLA-DRB6, ASPN,
SLC25A14, FRMPD1, PTK2B, RASGRF1, EZH1, TRAPPC11, ZWILCH, CD8B, ARHGAP28, CFH, FZD1, TIPARP, PUDP, AMDHD2, DDIT4, CALM1, ZNF586, ARID5B, WWC2, ATG9A, GABBR1, CD74, PLS1, CA12, IFNA2,
MARS1, FAM184A, PSMD9, GPR161, REX1BD, AKT3, ACKR4, SORBS3, GSTZ1, CCDC144A

Down-regulated or lower (52):
- IFFO1 (intermediate filament family orphan 1)
- MISP (mitotic spindle positioning)
- EIF1 (eukaryotic translation initiation factor 1)
- OGT (O-linked N-acetylglucosamine (GlcNAc) transferase)
- TGFBR2 (transforming growth factor beta receptor 2)
- ARF6 (ARF GTPase 6)
- RGS10 (regulator of G protein signaling 10)
- MAPRE3 (microtubule associated protein RP/EB family member 3)
- AKR1C1 (aldo-keto reductase family 1 member C1)
- ARHGEF4 (Rho guanine nucleotide exchange factor 4)
- EMC6 (ER membrane protein complex subunit 6)
- GM2A (ganglioside GM2 activator)
- AP1S1 (adaptor related protein complex 1 subunit sigma 1)
- NALF2 (NALCN channel auxiliary factor 2)
- SUSD4 (sushi domain containing 4)
- LHX1 (LIM homeobox 1)
- PSMG1 (proteasome assembly chaperone 1)
- REEP5 (receptor accessory protein 5)
- CEMP1 (cementum protein 1)
- HLA-DRA (major histocompatibility complex, class II, DR alpha)
- PLEKHH3 (pleckstrin homology, MyTH4 and FERM domain containing H3)
- SMNDC1 (survival motor neuron domain containing 1)
- NRAS (NRAS proto-oncogene, GTPase)
- FOLR3 (folate receptor gamma)
- AKT1 (AKT serine/threonine kinase 1)
- NASP (nuclear autoantigenic sperm protein)
- CD47 (CD47 molecule)
- TAF6 (TATA-box binding protein associated factor 6)
- NPHS2 (NPHS2 stomatin family member, podocin)
- KIAA0509
- PMS2P5 (PMS1 homolog 2, mismatch repair system component pseudogene 5)
- AOX1 (aldehyde oxidase 1)
- NPM1 (nucleophosmin 1)
- GFPT1 (glutamine--fructose-6-phosphate transaminase 1)
- ARSD (arylsulfatase D)
- ADM (adrenomedullin)
- CDKN2D (cyclin dependent kinase inhibitor 2D)
- ARL4A (ARF like GTPase 4A)
- INPP5B (inositol polyphosphate-5-phosphatase B)
- PTPRC (protein tyrosine phosphatase receptor type C)
- ICAM3 (intercellular adhesion molecule 3)
- KRT4 (keratin 4)
- TCEA2 (transcription elongation factor A2)
- COCH (cochlin)
- CRELD2 (CRELD disulfide isomerase 2)
- BEX4 (brain expressed X-linked 4)
- SKIC2 (SKI2 subunit of superkiller complex)
- UCP3 (uncoupling protein 3)
- SASH3 (SAM and SH3 domain containing 3)
- ASPM (assembly factor for spindle microtubules)
- POU3F2 (POU class 3 homeobox 2)
- CACNA1G (calcium voltage-gated channel subunit alpha1 G)
